Organism: Rattus norvegicus
Source: Enrichr library DrugMatrix
Set type: genes differentially expressed in rat or human cells and tissues after a compound
Resource: https://ntp.niehs.nih.gov/drugmatrix/

Up-regulated or higher (317):
Ppcs, Apoa1, Rida, Rps6, Aox1, Uqcrh, Memo1, Mbl1, Rnls, Xylb, Gabarap, Jade1, Ybx1, Irak1, Pdlim1, Sult2a1, Bach1, Acaa1b, As3mt, Map2k5, Ifrd1, Urod, Klf15, Tcp1, Rps17,
Jagn1, RGD1564906, Psmb3, Pon2, Chdh, Gsr, Tmem97, Gclc, Ppp1r3c, Uxt, Hsd17b2, Gclm, Atp5mc3, Atp1b1, Chpt1, Adhfe1, Tgoln2, Tmem205, Urah, Napa, Ptpn21, Ang, Atp5po, Rpl29, Cox7b,
Nit1, Psmb4, Rad23b, Serpina3c, Tst, Sephs2, Pdcd2, Luc7l2, Itpa, Cox19, Eif4a1, Coq3, Rpl6, Calm2, Eif2s2, Sdc2, Ephx1, Acy1, Fth1, Ppp2cb, Hypk, Rbis, Cops4, Tm4sf4, Alb,
Cyb5a, Ctsl, Cfap20, Rps7-ps20, Pgcka1, Rsl1d1, Sorbs1, Glyatl2, Nme1, Ankrd13c, Eci3, Enpp2, Rps3a, Apoc1, Lrpprc, Rpl32, Fam98a, Prelid1, Atp5pb, Cmbl, Gsta2, Ndufb5, Ndufb11, Hdip1, Btf3,
Osbpl9, Rpl10, Psma5, Esd, Eif2s1, Babam2, Ugdh, Tmem14c, Fmo5, Hsd17b10, Hikeshi, Fh, Emc3, Stard10, Tpt1, Atp5mf, Cyp3a23-3a1, Hspa8, Klkb1, Ebpl, Nudt7, Ndufs6, Psenen, Rnaset2, Cyp2c22,
Psmb7, Rps11, Rpl21, Cyp3a18, Papss2, Ndufb10, Tceal8, Cnn3, Rack1, Tmem150a, Ndufa5, Atp5f1a, Aldh6a1, C4bpb, Cdv3l1, Jtb, Mrpl30, Rps8, Nop10, Agt, Upb1, Churc1, Ppa1, Timm8a1, Fetub,
Cyp51, Fbxw5, Psmd5, Sfpq, Cyp7a1, Selenoh, Eef1b2, Mpst, Gspt1, Kmo, Ndufb7, Hspe1, Ybx3, Acox1, Eif4e, Bud31, Nme3, Hrg, Mdh2, Sult1a1, Ndufb8, Bola1, Rps10, Mgst1, Mrpl11,
RGD1309362, Tspan31, Slc22a18, Hsbp1, Ces1c, Etfb, Bckdhb, Eif2s3, Krcc1, UGT1A6, Selenbp1, Pacc1, Zfp354a, Rps5, Nqo1, Fabp1, Fam162a, Dnajc15, Gc, Rcl1, Rab5if, Gsap, Sod1, Rpl12, Txn1,
Cldn3, Pxmp4, Sar1b, Smpdl3a, Chchd3, Washc3, Stmp1, Gchfr, Dph3, Clta, Mrpl27, Cyp2c6, Hprt1, Adtrp, Cyp1a2, Inmt, Mrpl42, St3gal6, Psma2, Mfsd2a, Mif, Herpud1, Gstm1, Gsta3, Eif3h, Pxmp2,
Prdx2, Polr2i, Rpl10a, Orm1, Tmed7, Alad, Rnf130, Amfr, Erlin1, Cr1l, Pah, Selenow, Spp2, Adh4, Ptcd3, Prdx1, Mrpl17, Nfe2l2, Id2, Mcrip2, Snrpel1, Hp, Xpo7, Sds, Ubl3,
Nomo1, Lipc, Lamp1, Cavin3, Gch1, Son, Timm10, Rps19, Pop5, Decr1, Rps15, Tnf, Ltap1, Kctd6, Isca2, Tmem256, Papolb, Chordc1, Tbca, Kdelr2, Cisd3, Usp3, Psma6, Pts, Bag3,
Lactb2, Bzw1, Ppdpf, C1qbp, Reep6, Rbbp7, Mrpl15, Kmt2b, Akr7a3, Ttc19, Gpat4, Cisd1, Gstt3, Apoe, Anapc11, Dcxr, Prph, Creg1, Glrx3, Gstp1, Laptm4b, Eif3g, Fyttd1, Cuta, Ugp2,
Lgals8, Psme1, Rpl35a, RGD1561181, Enc1, Hif1a, Atp5f1c, Cyp2e1, Vdac3, Nme2, Atp6v1f, Tmed9, Rps20, Alas1, Eef2, Ran

Down-regulated or lower (283):
Aadac Abcb11 Abcc6 Acad8 Acadm Acads Acadvl Acly Acox2 Acp2 Acsl1 Acsl3 Adh1c Adi1 Adora3 Agxt2 Ahcy Akap4 Akr1c14 Akr1d1 Aldh3a2 Ammecr1l Apcs Apoa2 Apoa5
Arap1 Arf5 Arhgef19 Asgr2 Atosa Atp6v1c1 Avpr1a Baat Banf1 Bkgd Bmal1 Bsg C13h1orf115 C1qc C1s C3 C4bpa C9 Ca3 Canx Capn15 Ccdc47 Ccl6 Cd1d1 Cd74
CES5 Cfi Clec4f Clpx Clu Cnot10 Cnot8 Cnppd1 Col4a1 Comt Copa Copb2 Cops9 Cp Cpb2 Cpeb4 Cpq Csad Csrp1 Cth Ctla2a Ctsc Cxxc5 Cycs Cyp2a2
Cyp2c11 Dapk1 Ddc Depp1 Dgat2 Dhtkd1 Dio1 Dmgdh Dnajc3 Dnase1l3 Dnpep Dpyd Dpys Dstn Ece1 Echdc2 Egfr Eif5 Erp29 Exosc5 Fabp7 Fads1 Fasn Fbxo9 Fcna
G3bp2 G6pc1 Galnt11 Gamt Gbe1 Gckr Gdi2 Gfm1 Gjb1 Gk Gldc Glod5 Glul Golga7 Gusb H1f0 Haao Hadh Hao2 Havcr1 Helz2 Hmga2 Hnrnpk Hpn Hsd17b6
HSD3B Hspa5 Ibsp Icam1 Id3 Igfbp3 Inhbe Insig2 Itih4 Itm2c Kcna2 Khk Pnp Kynu Lcat Ldha Ldhal1 Lhpp Lias LOC100910973 LOC120101643 LOC685548 Lrp1 Lrpap1 Ltbp4
Lyplal1 Mal2 Maob Mcee Me1 Mmp2 Mogs Mpc1 Mpnd Mrfap1 Mrpl9 Mrps5 Msmo1 Mst1 Mtarc1 Mtch2 Myo1b Naxd Naxe Ndufs7 Nipsnap1 Nipsnap3a Nit2 Nnt Npm1
Nptxr Nr0b2 Nr1h4 Nrep Nsdhl Osgin1 P4hb Pabir1 Pbld1 Pccb Pck1 Pdia3 Pdia4 Pdk1 Pecr Pemt Pfkfb1 Pgk1 Phb2 Pigr Pklr Plbd2 Plg Pmvk Pnrc1
Pon1 Ppp2ca Prdx4 Proc Prodh2 Prr14l Psma1 Psmb10 Pttg1ip Puf60 Pyroxd2 Rarres2 Rbp1 Rdh7 Reln Retsat RGD1565157 Rmnd5a Rnase4 Rnf5 Rpl39 Rpsa RT1-Da Sc5d Scp2
Sdcbp Sdf2l1 Sdhb Sec22b Selenof Selenop Serp1 Serpina10 Serpina3m Serpina3n Serpind1 Sert1 Sigmar1 Slc10a1 Slc19a2 Slc27a2 Slc2a2 Slc37a4 Slc66a2 Slco1a1 Slco2b1 Smad5 Smim14 Sparc Srd5a1
Srsf11 Srsf5 Ssr2 Stac3 Stat3 Stt3b Suclg1 Sult1e1 Sumo3 Tacr1 Tagln2 Taldo1 Tent2 Tfrc Tmed2 Tmem176a Tmem53 Tnfrsf9 Tprg1l Tram1 Tsku Tspan12 Tubb4b Txnip Tyrobp
Ube2b Uqcrc2 Uso1 Vkorc1 Vps51 Wbp2 Yipf1 Zfp36l1

Gene list: Pyrazinamide-1500 mg/kg in CMC-Rat-Liver-1d
